Gene set: CPC005 VCAP 24H-nicardipine hydrochloride-10.0
Species: Homo sapiens
Database: Enrichr library LINCS L1000 Chem Pert
Set type: genes differentially expressed after treatment with a drug or compound
Resource: https://clue.io/

Up-regulated or higher (9):
HTR3A, ZNHIT3, ZNF783, ZNHIT2, ZNHIT6, L1CAM, C6orf62, PRKCI, ESR1

Down-regulated or lower (6):
AGL, AP3S2, ACAP1, AURKA, SESN1, ACSBG1
